# CRCGN017_MCF10A.TP53.M_24H:N03

Organism: Homo sapiens
Source: Harmonizome dataset Carcinogenome Chemical Perturbation Carcinogenicity Signatures
Set type: small molecule perturbation
Association: gene-small molecule perturbation associations by differential expression of gene following small molecule perturbation
Measurement: gene expression by L1000 assay

azacitidine 10.98 um perturbation at 24 h in MCF10A.TP53.M (Carcinogenome)

Increased expression (1000):
MTHFD2, HMOX1, PCK2, AARS1, UBQLN2, CEBPG, CARS1, TXNRD1, DDX10, ARHGEF2, DYRK3, CXCL2, SLC1A4, GFPT1, VSIG2, TES, PMAIP1, CHAC1, GRB10, SLC3A2, LOC128125814, FYN, SARS1, DNAJB2, PTGS2,
SLC7A11, TRIB1, HYOU1, TP53BP2, GARS1, RNASE7, PRAF2, GCC1, TRIB3, ATF4, CHIC2, SQSTM1, ATF6, RELB, TICAM1, CSRNP2, OXSR1, DNAJB9, TXLNA, ASNS, ALAS1, GMEB2, H2BC21, IFRD1, HERPUD1,
ATF3, C6orf89, SLC6A9, CADM1, LARP6, WARS1, TXNL4B, ARMCX3, SLC35B1, CIRBP, FHL2, TTC4, FICD, PRKRIP1, WFS1, IGF2R, SH3BP5, IST1, RBM22, ZNF281, RNMT, DDX42, YARS1, TMEM39A, ANKRD11,
MMAB, GPKOW, RMC1, PSAT1, RAPGEF2, RAP1GAP, PPP1R15A, MAP1LC3B, CEBPA, ABHD4, RLF, FAT1, SHMT2, KIF1A, PYCR1, AP1G1, TJP1, PODXL, MBD1, ATXN2, BSDC1, MYL9, SMG9, KDM5A, LIN37,
PPCDC, RRAGC, HIVEP1, BTG1, ACTMAP, ODR4, PSEN1, ZNF222, NFE2L1, KDM4A, RHOF, BANP, PDGFA, RNF34, GTPBP2, NUPR1, ESF1, MAFG, TSC1, UGDH, STC2, RALA, SPATA2L, LYPLA1-TCEA1, HSPA5,
DDX27, CANT1, ZNF212, HECTD3, MSX2, INHBE, KIF3B, AEN, RBM6, ZCCHC8, PRRC2C, NAA60, UBAP1, NIT1, TERF2IP, PLEKHF1, ERBIN, FGF1, SLC6A1, IRF7, SLC20A2, PHLDA3, SNX11, DYNC1LI2, CDPF1,
KLF13, PHF20L1, TTC17, CXCL3, COMP, MICALL1, AFF4, ADGRE5, SLC44A1, CSF2, SLC1A5, NDEL1, WIPF2, CASK, YTHDC1, SEPHS2, IL1RAPL1, GDI1, CLK3, GNL2, XPOT, TIMM17B, AGPAT4, TARS1, RIOK3,
STX5, MOSPD1, TOMM34, DCP1A, RYBP, NARS1, YTHDF1, CAMTA1, STK10, ZNF23, ZNF202, PHF21A, IER5, SLC9A8, SPECC1L, SEMA5A, PLGLB2, ZNF140, MAP1B, MSTO1, SACM1L, AIRIM, PUM1, SERTAD2, FAM110B,
KDM6B, RSRC2, LPA, EIF2AK3, NRBF2, MGRN1, RASGRP3, TENM3, CSGALNACT2, PRSS23, STAG3, LGI1, ISG20, DERL2, TUFT1, GPC5, RAPSN, SCAF8, CCDC92, SLC38A7, DAO, SLC4A1AP, ACTR8, FEM1C, TFE3,
CCPG1, PIK3C2G, NR3C1, GABPB1, BRD2, TUBB2B, FAM193A, RAB3GAP1, CIRSR, STAU1, INPP5J, GABARAPL1, ZIC1, SEMA6A, HAMP, PTN, MOBP, GSDMB, SNW1, FBXW7, HBEGF, KDM6A, CBX4, TRIP4, OPTN,
ARMCX6, RIOK2, BRD4, IRF9, ZC3H7A, GADD45A, SEC24A, ZNF268, ZFAND3, TMEM242, ATXN3, HINFP, KCNK1, OSBP, NCK2, HMGCL, TSSC4, CAMTA2, KLC3, KCTD5, STXBP1, KDM3A, KLHL21, PPME1, AMOTL2,
TEX14, FUT1, CREB1, SEC24B, P2RX4, SMAD1, SEL1L, VGLL4, DUSP8, SOX10, AP5Z1, PAF1, RPS6KA2, ZNF14, MOG, RNF25, HABP2, JHY, IRGQ, EN1, CMKLR2, PHGDH, RNF103, COLGALT2, TMPRSS3,
NOSIP, TNFAIP1, AFM, ANKRD37, KCNN3, AKAP17A, RASL10A, EP300, PDCD1LG2, ARCN1, GAB2, NMNAT2, ZBTB10, ENTPD5, NOTCH1, MYF5, BNIP1, ATP2B1, PDXDC1, CYP2C8, SETD5, SUCO, ISLR, YY1AP1, RYR3,
RUSC2, MUC13, SCN9A, ZBTB43, DAB2, STK17B, YIPF4, NINL, TSPY2, GCC2, ZNF235, HCFC2, RAP1B, MARS1, PPFIBP2, BCAS1, MARF1, TRIM2, IL17B, ST3GAL1, PARP6, BRAF, SLC75A1, KATNIP, PCDH17,
TRIM8, ARHGEF18, PLPP3, KRABD4, CREB5, MXI1, NFKB2, SLC22A1, KDM4D, VEGFA, WIPF1, KMT5B, DNAI4, IDUA, MACO1, PODNL1, PHLPP1, USP47, PSG5, SF3B4, DLGAP4, HAO2, PIM2, RND1, EIF5A2,
TNFRSF10D, IL36G, ADAMTS5, ZNF668, SMIM40, RBBP6, EFNA1, PROZ, SPSB1, WNT6, GMPPA, EIF5, CALB1, KRT34, BTG4, KLF7, MFAP3L, KCNJ10, RBM39, NLRP2, SNRNP35, OPRPN, CLDN14, CELF1, CALCOCO1,
GON4L, LOC102724560, USP9X, ADORA1, YIPF1, PPP3CC, AICDA, NR1I3, ZNF45, NDRG1, NEUROG3, SPATA2, NXF2B, SLCO3A1, ZC2HC1A, CABYR, ATP1B2, ZNF426, LRCH3, UGT2B15, TMEM87A, RCN1, FOXJ3, EHD1, MED13,
ALDOB, FAM131B, RASAL2, ZNF821, NDE1, RNF114, IKBKB, KAT6A, TNFSF15, FBXO46, COPZ2, SLC10A1, NCOA6, TMEM184C, PSG6, PSG2, SS18L1, PRICKLE3, RAPGEF6, UBQLN3, CNKSR3, SEPTIN4, WDR45B, MYO6, LAX1,
ANXA10, GOLT1A, ANGPTL3, MANF, EFCAB6, MED8, DOLPP1, BRINP1, VCPKMT, ETNPPL, POU2AF1, MMP24OS, RUNX1, OPLAH, RSF1, METTL22, PTPRM, SLC30A1, PTGDR, G6PC1, ARFGAP1, CCDC93, OSBPL9, YRDC, OLFML2A,
LDHAL6B, ASCC3, RBCK1, DDRGK1, SIRT1, EIF2B2, TTBK2, B3GAT1, NPIPB5, ACHE, XIAP, NIBAN1, MOCS1, ADAM17, CST1, BTN2A1, PLCG2, SCGB1D2, WBP4, TTC13, ZNF35, P4HA1, MUTYH, R3HDM4, ZXDA,
DNAJC3, RNF10, KDM5C, RTN2, HSPBAP1, H2BC17, CYB5R2, NLRX1, TOR1B, FAM13B, NPC1, ZNF804A, TNPO1, PGK2, LSG1, ZFYVE26, MICU1, MON1B, EBLN2, COPB1, NTRK2, PBLD, VPS11, SCGB2A2, ARHGEF26,
CEMIP, ADAM2, TIMP2, DOCK3, WDR33, PGPEP1, CDK5RAP1, TRAK2, TRIM45, ZC3H3, INPPL1, TTYH1, RIGI, PLA2G6, IFI27, CSPP1, ARL8B, CSRP1, FKRP, ZFP69B, EIF2S2, VPS37B, P4HA2, APOF, KCND2,
QSOX1, WRNIP1, RNF220, JADE3, FNDC3B, SIAH1, TCP11L1, ATF5, COL9A2, RFX3, TAOK3, MORC2, ULBP1, TNFRSF17, SEC62, IFT70A, PPP2R5B, THAP3, ABL2, RTF2, IP6K2, IRF1, ACVR1, RCBTB2, RPE65,
PTPN7, ZNF79, ITCH, CCDC28A, HOXB8, ZNF419, GRIN2C, OMG, LRRC8D, UPP1, ACAA1, ATG13, ADARB2, RING1, ZNF410, PIK3C3, PSG3, NPHS1, PXDC1, HAO1, DNTTIP2, TTLL7, ULBP2, SIK3, PAGE1,
TOR1A, SLC30A4, MAU2, TLE3, IZUMO4, CREB3L1, TMEM184B, FGF20, GBA1, NXF3, ANKS1B, SPINK1, NGF, CAPN11, CYTH2, PPP1R16B, KLF11, KCNK12, NSFL1C, TMEM156, COL8A2, RGS16, JAG1, SFSWAP, IP6K1,
ZNF471, TTC21B, PAQR6, SP140, GLP2R, SRP19, DAPK3, COLQ, MXRA5, RUNX1T1, ATG101, RAB30, ZNF136, PPP1R13B, CX3CR1, LRRC41, ABCA2, ROBO3, GATA6, AGO3, ZNF26, ATP9A, DTNA, RAB11FIP2, CLIP2,
NFKBIE, PPP2R5E, SERPINB8, UBE2O, SEL1L3, SYNGR3, HSPA13, GPATCH1, RCAN1, IQCB1, PLA2G2F, SLC27A6, CDKL3, EDC3, EFHD1, CDC73, IL23A, CEP164, INPP5B, CDC42EP1, RB1CC1, NECAP2, FNTA, SDC4, SLC48A1,
MICAL2, JMJD4, SBSPON, CCT6B, ALDH8A1, TNN, RNF39, DDX43, GSK3B, CRK, NRG1, AFTPH, AP5S1, RAB6B, RFTN1, SMG7, NCDN, N4BP1, ULK1, ATG14, DNAH17, ZNF133, MAGI2, FBXO42, WDR26,
ELMO2, H2AC6, SDC3, TECPR2, DENND5B, UBE4A, FBXL12, SIL1, TMCC2, ITSN2, EGF, VNN1, SWAP70, OSER1, HEY2, UBE2J1, GALNS, GARRE1, TESK1, RABGEF1, CD226, ABCC1, OXTR, GHR, JCAD,
C8B, SYF2, LRRN3, PHIP, SZT2, ZNF343, SRPK2, TOX4, NSUN3, PRDM4, ALOXE3, SCAND1, TJAP1, SEC14L5, TERF2, ZNF764, GAREM1, RNF32, CHFR, FOLH1, EPRS1, TIMM44, FEZ2, ADAMTS2, FRYL,
SEC16A, UBE2Q1, MAGEA8, ZBTB48, PHKG2, KATNA1, SELE, TRIM36, ZNF195, MYH4, HSPA9, TFIP11, ZRSR2, FRMD4B, ZNF292, MRM3, TEX28, FRS2, TMEM144, COL5A1, CTC1, SGPP2, ZNF586, ITIH4, TRAF1,
GSG1, MED17, GK2, RAB8B, FERMT2, ASB6, CYP2C19, FSTL4, ASCC1, NFKBIB, PSORS1C1, SHARPIN, B4GALT3, NEK1, MAG, RAD17, STAMBP, C4BPA, CNOT4, DENND5A, OARD1, ZNF302, FBXO2, KLF12, CCNE1,
TRAPPC14, BAX, SLC7A1, LSR, KBTBD2, MINAR1, MTCH1, PANK2, CDK17, ELL, CTNS, ZC3H11B, SMURF2, UPF3B, NACAD, CST2, JMJD1C, GAK, MARCHF3, ARSA, SYNDIG1, LHPP, GPRC5D, MYH9, DMRT1,
BRF2, MYNN, KLHDC10, CCDC30, BMP2K, FLNC, PIAS4, CRELD2, NRDE2, PCDH9, ZNF473, ELL2, AP3S2, NGFR, LRRC42, EIF4G3, DDX6, ZFHX3, ART4, ERO1B, CYLD, HLX, PHF20, STX1A, CTSA,
LYN, MEF2B, MC4R, MZB1, CCNP, NUP58, GOLGA8N, TRAFD1, MTMR3, NDRG4, ADGB, MAFF, EIF1, ARAP2, ZNF778, ARFGEF2, PPP1R14D, SUPV3L1, PLSCR2, CLEC4M, DDA1, LINC02854, WASF3, UBXN7, TBC1D17,
HSP90B1, SUPT7L, TBC1D15, CLCN7, TNFAIP8L2-SCNM1, OSBPL2, GNRH1, RNF187, NVL, TRIL, WSCD1, CYP2A7, ZBTB35, DLX2, EFS, SCARF1, APEX2, PLG, TOE1, ZGPAT, NRIP2, ZBTB39, BRDT, RAB11FIP5, SAMD4A,
PDE1C, ZNF155, RNF24, BTBD3, GCM2, TNFRSF10B, CNTN2, TIGD6, TGFB2, RAB3GAP2, NTF3, SLC1A2, PWWP3A, ZNHIT6, CYP4A11, TSG101, ZNF706, TRIM21, RNF19B, TNFRSF9, ABCD2, TCP11, MYH8, WNT5B, FAF2,
SFMBT1, KRT75, CYP4F11, HTN1, SPTLC3, FAM174B, DHX8, KCNJ14, ARHGAP29, LAMB3, CNPY3-GNMT, CYTIP, MKNK1, UTP14A, FBXO28, TTLL1, HEY1, SSTR3, PLEK, TREM2, ARMCX2, FLNB, ABCG1, SLAMF7, UGT2B4,
ERBB3, SYNGR4, PIPOX, F9, DUSP21, RABL3, SMG5, RBM15, TRAM2, TFCP2, APLP1, ZNF287, MLC1, NXPH4, PON1, SNIP1, PELI1, ZNF175, KLHL24, MLLT1, KCMF1, KLHDC4, TAGLN, TULP2, WDR41,
HAPLN2, BCL3, GPRC5B, HGD, APBA3, CEP104, GOSR2, NEFM, FOXC2, GATAD2A, CASP7, SLC38A2, EDN1, SPSB3, LMO4, BMP7, FNBP4, HMHB1, WHR1, ASB1, FRMPD1, ATG2B, AKAP4, PRPSAP2, NCBP3

Decreased expression (1000):
CRTAP MSMO1 S100A4 UQCR10 STMN1 MYC TMEM109 KIF20A TSPAN6 PARP1 SDHB BZW2 SH3D19 HMGCS1 C1QBP MAD2L1 B4GAT1 CCNA2 PSME1 PCBD1 BIRC5 TSEN2 ADI1 PGM1 NUSAP1
LBR CDK1 PSMG1 OXCT1 PYGL CDC20 INSIG1 FDFT1 HDAC2 TOP2A POLE2 CCNB2 THAP11 KIF14 GINS2 CDK4 ELOVL6 DSG2 GPD1L MCM3 MAT2A RPA3 TRIP13 PSRC1 AKT1
DLGAP5 MDH1 CPNE3 DCK CETN2 KIF11 HSPB1 CDC45 TMX1 ANXA2 SOAT2 SPC25 GDE1 NSDHL BACE2 LSM2 CKAP2 BID HSPA8 EVL PLS1 BAG3 IARS2 TIMM9 OXA1L
HMGN4 SERPINF1 PBK STAP2 FKBP5 POLR3K TMEM14B MRPL12 ITGB3BP RGS2 HADH FABP5 SCARB1 NME4 FOXM1 SCD S100A8 PCNA ACYP1 HMGCR COQ2 LAGE3 ASF1B NEIL3 NT5DC2
OAT MCM6 LMNB1 FANCI SDHAF3 IDI1 RNF130 GTF2A2 MYCBP RFC3 OIP5 PDK4 CEP55 SQOR GTF3A LINC02762 IGFLR1 KIF18B TMEM14A HSPE1 MRPS7 RSU1 CENPA ADRB2 CHEK2
SPAG7 DHCR7 MSRA TUBA1B ATP5MC3 MCM5 SPPL2A AURKB MRPL42 CISD1 SNRNP25 SQLE TCEAL1 RBMX NSMCE4A NIPSNAP1 PIMREG PSMB3 CBR1 PAFAH1B3 CYP51A1 FGFBP1 RRM2 CDKN3 ESD
ATP5PO NPC2 FEN1 SNX10 TCTN1 POLA2 CDCA4 CDCA3 DHCR24 TGFBR2 CENPS-CORT SHMT1 NDUFB6 FKBP3 ANP32E POLG2 MRPL17 RYK CHRDL1 HMMR NEK2 MRS2 GALNT12 DSCC1 C1GALT1C1
SYNE2 KIF4A SCGB1D1 UQCRC2 VRK1 CHAF1B FAM216A NCAPD3 DHFR NHP2 ETFB DES SLC37A4 PGRMC1 DNA2 SESN1 CD320 ERCC6L DCTPP1 NDUFS3 PRKCH LRIG1 AURKA DUT PDCD2
SUV39H1 UBR7 CENPM DEK HJURP ATP5MC1 BLVRA MCM10 PFN1 SNRPN ASPM DNAAF2 CCNG1 LSM3 PAQR4 POLR2L RFC2 ACACA NME1 OSGEPL1 CDT1 DBF4 DNAJC9 PGAM4 SIGMAR1
SNRPD3 AP2M1 DCTD TSPAN3 GCSH PCDHB11 DPY19L4 MSH2 APPL1 GSTO1 TACC3 TRH PARPBP NCAPH STX10 METTL8 CS ALDOC FASN VEGFB SELENOT NR2F6 RBFA UBAC1 MKI67
RAD51AP1 SLC25A10 SLC25A5 UNG MRPL3 TTK IGFBP7 CKS2 SKP1 KIF23 CD58 HMGB1 RANBP1 DENND2D APEH TSFM GPX3 TUBA1C SLC25A40 MYBL2 RACGAP1 ARPC1A ATAD2 CHAF1A IL13RA1
MICA CBR3 TEX2 AMDHD2 PRCP HACD1 MRPL58 COQ3 ATP5PF HNRNPA2B1 ATP5PD HNRNPF ECT2 CENPI FLOT2 MGST2 RBBP7 GCA TUBGCP4 TDP1 STARD13 TMEM38B CCND3 RNASEH2A GRID1
TIMELESS CENPU GALNT14 ATP5F1C ERG28 ADH5 PLK1 NCAPG2 POLE3 CENPX HS3ST1 PPA2 CYCS STOML2 SPTSSA SMARCD2 CCNB1 TUBG1 TSPAN13 ACP6 NPM3 FBXO5 ZMYM3 ACLY FCER1A
CETN3 INPP5A TOMM6 SLC25A1 ADISSP TMT1A PCLAF TNS2 MRPL16 MYO19 ITGAE NIT2 ZNF274 CDC7 MVD RWDD1 DEPDC1 PLN UBE2M TSEN34 NDUFA8 HYAL2 HMGB2 TSPYL1 BCAP29
MTHFD1 TMPO WDR76 TSC22D3 SHPK CRYZ MRPL39 SKIC8 MCM7 CBX3 PPP2R5D PRC1 TMEM106C XRCC6 DTYMK PSMD8 S100A2 PADI3 SEC23A STN1 TOMM70 CDC25C RPL35 KDM1A RPL10A
UBA2 GEMIN2 HPRT1 F2R TFB1M SNRPA NDUFA10 RHOT1 PCMT1 MRPL34 TUBA1A SMYD2 RUVBL2 DLAT MPZL2 NEDD8 PHF2 GINS1 ANAPC1 SIVA1 POLR2F DTL ATP5F1B DHRS11 COX16
POLD1 TARBP1 SLC25A12 RUVBL1 RARRES1 RAB11A GLUL PYCARD TK1 EPHB2 COL4A2 TCEAL4 OSBPL10 MPC2 NNT TCTN3 SRSF9 HNRNPAB BORA RAD51C SLC27A5 PTTG1 PPA1 NAGA DAG1
VKORC1 IPO4 DDX46 RTL10 MOB1A DFFB INPP5F TMEM43 RRM1 NUP205 AGPAT1 HEATR3 LAMB1 SLC27A3 KYAT1 CDK2AP1 XRCC5 HAT1 POLE PARP4 HLA-DRB3 MS4A6A HEATR1 MPHOSPH9 SRSF2
IFT81 DUSP9 CTSC MAT2B FXN ABCC4 HAUS4 MCM4 ALDH1A1 PPP2R1A NUP85 EGLN1 GYS1 CHEK1 CAV2 UCHL5 IFRD2 PSMA6 PPP1CB POLA1 CAVIN2 SLC25A11 GPN3 COX6B1 UXT
MRPL11 SLC27A2 TOMM22 TXNL4A PRKAR2B HSD17B7 PPP2R3C CCNE2 PSME2 PHB2 COMMD10 IL18 FZD4 HACL2 NCAPD2 RFX5 PDHB ESPL1 ZFYVE21 TMEM147 RFC5 RPP30 BCL7C PMPCA BMPR1A
BLMH BTBD1 FAM174C RUSC1 CAPRIN1 TCF21 CAPZA2 NDUFA7 ITGB6 LDLR CDC123 ARHGDIB CKLF-CMTM1 CLCC1 GMNN CCDC86 MPZL1 ZNF32 HLA-DRB4 TRIB2 MED28 LMBR1 CRYL1 AXIN1 MCUB
ERH YEATS4 COX8A GNG4 INPP4B NIPSNAP2 NYNRIN TFDP1 NDC1 KIFBP RPL12 GLOD4 GRPEL1 HAUS7 PCOLCE2 PER1 IMPA2 MAP3K6 SUMO2 RPIA ECHDC1 CARS2 MAPK13 IPO7 NOP16
EEF1B2 TUBB RPL21 FERMT1 ATP5F1D LGALS3BP PLA2G2A MARCHF1 RNASEH2B NCAPG ERLIN1 SPG21 SSBP1 ATP5MF SREBF2 RAC2 GSR AOC3 CNOT8 TRIM9 FAH ANKRD17 MEN1 BCS1L CST3
COMMD1 PCBP1 TMEM165 HLF PRMT5 E2F8 ZWILCH EXO1 ATP5F1A TRMT5 UGCG MS4A4A SNRNP40 GSTA4 ARL6IP5 FASTKD3 BTN3A2 RPL39 CTNNAL1 BUB3 APOO SLC46A3 WDR77 DONSON RPS15A
GPSM2 MRPS34 GLO1 MRPL33 TMEM100 COPS7A AKAP11 METRN POP5 KIF20B SLC25A46 COX7B JADE2 UBE2G2 HELLS PPIH GEMIN6 RPS23 MFAP4 RPS5 ELAVL1 PCCB PLP2 ALDH3A1 SELL
RFC4 KIF15 SAMHD1 CAMKMT MACROH2A2 DNAAF5 CD46 APIP MELK PLA2G12A NDC80 GFUS BTBD2 METTL9 RPL14 CHMP4B RMI1 DNASE1L1 PEX3 LILRA4 REEP5 DCTN3 TRMT61B CD5 SNU13
GCHFR AKR7A2 TGFBI TATDN2 SLIRP MMD NR4A1 DUOX1 TSPAN14 PIP4K2B PIGN TPSAB1 UBE2C DYNC2LI1 MAZ GZMK RFX7 CLN6 PRKAG2 CYREN HSBP1 CCT7 SUPT16H PROS1 GET3
RBBP4 SMARCC1 ASAH1 DNAJC15 BAG2 NMU NFKBIA PAGR1 MED4 NCKAP1 NDUFB8 FMNL3 VMP1 SEMA4D ALDH1A3 STAT6 SLC2A4RG NPLOC4 LSM5 RPL29 RAB4A DUS1L CTDNEP1 CRIP2 RPL9
NDUFA3 TNFSF12 FBL SORD THEM6 TLCD3A SF3B5 GLRX3 GRAMD4 CCNF SSRP1 GPS1 DPYSL2 ASB13 EIF3K TMEM243 PRKCB HOXD11 COASY BICD2 USP5 FAM20B RCAN2 BCR CAPNS1
SNX3 KIAA0586 DNMT1 CILP TKT PHB1 MGAT4A TM9SF2 GRSF1 MLLT11 NDUFB2 DBI ROBO4 SLC5A6 P2RY2 ZNF443 ERMP1 TMEM126B ELP4 SPCS1 TBC1D16 POLR1A SYPL1 SETMAR SERPINB6
TM9SF1 CKS1B NDUFB3 CALM2 PPARG CENPN UQCRFS1 MAPKAPK3 MRPL23 DEAF1 PRRC2A RPL8 UBB GMPR2 BANF1 PADI1 CYB5A SNRPF UQCRC1 NAA10 BLOC1S1 MAB21L4 RPP40 SDHD LSM4
KANK1 HNRNPR NOL11 TIMM8A CAV1 PLBD1 LOC124907782 IPO5 SLC26A2 PRORP RPS3A GALNT11 TCL1B GEMIN4 CDC6 YBX1 SYK SERPINB3 CRNN ST6GALNAC2 ZNF106 SCML2 MPV17 ZWINT TM4SF1
PCYT2 CXCR2 EEF1E1 LILRA6 FN3KRP IFITM3 HOOK1 RAB27A PPIA PRMT2 PALB2 RPL17-C18orf32 COMMD8 ARPP19 TMSB10 CFH TMEM187 NDRG3 SLK SEPSECS SS18L2 SRMS GLRX5 RPL30 UCHL3
PPP1R14B CPVL RPL32 NPR2 HNRNPA3 ALDH18A1 PTGES3 PAICS RPS21 FANCA FJX1 GPR87 PHOSPHO2-KLHL23 DNM1 AAAS PRKDC THAP4 NTAQ1 CSTB RPS27 ISOC2 SUCLA2 SHROOM2 HIGD1A PDSS1
DDIT4 PGK1 SNRPG CDC42EP4 NDN ANAPC5 EHBP1L1 MRPS22 STOM TSPAN4 SELENOF DHRS1 SUMO4 APEX1 PTPN1 CRYBG1 CHRNA5 ZBTB16 RPS18 CLPP TWF1 FGL2 GPHN HMGN1 RPS10
DPT AKAP7 NAT10 RAPGEFL1 EIF4B NAAA PRPS2 HSDL2 H2AZ1 GTSE1 TAC4 LIMD2 RCBTB1 SRP9 TM2D3 SNRPD2 IFITM2 PUS7L RPS17 HMGB3 NPY1R ANP32A SSR1 CD1D PSMA2
RPL41 MMS19 ENOPH1 AP2S1 PCDHB12 HAVCR1 MAP3K1 QTRT2 LYSET WDR83OS PHF11 TMEM106B B4GALT6 SEPTIN8 ICMT TGM2 CNIH1 ATP5PB DEXI EXOSC8 NUDT15 ADAMTS3 RPL4 ZNF74 TRMT11
STEAP4 EEF1A1 MGST3 THYN1 NUDT1 GNB2 S100A1 HACD3 EIF2S3 CIB1 PSMB6 ERAP2 PROCR CACNB2 IGBP1 SAC3D1 MTCH2 PA2G4 VCAN TZMP1 MYO5C TFAM PFAS SNRPA1 NUBPL
NME2 TIPARP LOC112694756 TCFL5 SMIM8 WDR12 TPX2 GTF2I ARL2BP EML3 SRSF3 PIGZ COX5B ILF3 PRKAR1A B3GAT3 MIS18A ALG6 PXMP2 WDHD1 RPS9 FAT2 AIFM1 PCTP RPS12
ACOD1 HADHA NDUFS7 UGP2 CLEC4A ECHS1 NUP93 HMGA2 PRMT1 TMEM135 AGPAT5 CD9 SMARCE1 ENDOG SEPHS1 CCDC169-SOHLH2 POLK SPAG5 TOP2B DCLRE1B RPL23A SLC10A3 CUTC MVK SLC19A2
